Set: BRD-K41895714_AS-605240_MCF7_24_h_3.33_um
Species: Homo sapiens
Database: Harmonizome dataset LINCS L1000 CMAP Signatures of Differentially Expressed Genes for Small Molecules
Set type: small molecule perturbation
Association: gene-small molecule associations by differential expression of gene following small molecule perturbation
Measurement: gene expression by L1000 assay

Increased expression (42):
SNX11, WFDC2, CDK5RAP3, CDC42EP3, CDH3, HPGD, MSRB2, NHERF1, NR2F1, APOC1, ALDH1A1, MKNK1, GRIA2, GLS, TPM2, SELENBP1, ADAM10, CX3CR1, ROGDI, ALOX5AP, SPATA20, GPER1, PRKCD, TCN1, CRYAB,
TNFSF10, LBH, MEIS2, NREP, ENO2, SCGB1A1, CSTA, PGGHG, HLA-DQA1, KRT5, REEP1, COMT, PAN2, STUB1, EVL, HOXA5, MARCKSL1

Decreased expression (43):
1060P11.3, ADD3, ARL6IP1, ASPN, CCND1, CCND2, CILP, COL2A1, COMP, CXCL12, CXCL14, CYBA, DDX21, DUSP4, EGR1, EIF5A, EPCAM, F2RL1, FABP5, FBN1, GLIPR1, GOLM1, GPRC5A, HELLS, HSP90AB1,
HSPA8, ITGB5, MFAP5, MT1E, NOLC1, NT5E, PLSCR1, PPARG, PRSS3, RPL39L, S100P, SPP1, SQOR, SRGN, THBS4, TIAM1, TLR4, TM4SF1
